Organism: Homo sapiens
Source: Enrichr library LINCS L1000 Chem Pert Consensus Sigs
Set type: genes differentially expressed after treatment with a drug or compound
Resource: https://maayanlab.cloud/sigcom-lincs/#/Download

Up-regulated or higher (249):
GSTM3, CARMIL1, LIG1, NPIPB3, CYBA, U2AF1, SGCB, PAFAH1B3, ZNF652, CHST15, IKBKE, SFRP4, DAG1, NHERF1, ADAMTS1, PTCH1, RUNX1, TSPAN31, PLP1, TCTN1, GSDMD, UBA7, LTBP1, SLC27A2, GAA,
NDRG2, NID2, FGF1, TWF2, FZD2, CRIP1, SLC25A37, GPR137B, TRIM22, NTS, CXCL5, GSTK1, BTK, ADD3, FBLN5, FOXC1, SLC17A5, GPX3, COL9A3, NTRK2, MFAP3L, PTDSS1, TFF3, PPBP, ATP6V0E2,
ADAM28, HILPDA, PCYOX1, CTSS, SOX4, PSMB8, LTBP2, ZNF91, LYZ, GPX2, TNC, OLFM1, C1R, ETFB, RMND1, MAPT, EFNB2, DEPTOR, LEPR, METRN, CNN2, ADAM12, OXA1L, AKAP12, GAS1,
PF4, GATM, GPRC5B, DACT1, PNMA2, COL1A2, PLIN3, RET, C3, KCNJ16, CA2, GLDC, CCNG1, TMT1A, KLF2, HMGCS2, CFH, DHRS2, DDHD2, RBP4, RARRES1, COL3A1, F2R, EIF2S3, ABCG2,
LY86, BSCL2, MYBL2, GSTP1, BBX, TARBP1, LTBP3, ZNF430, CX3CR1, MDFIC, ERP29, APOC2, ABLIM1, CTNNB1, CASP2, PLA2G2A, COL4A2, ANXA6, PBX3, SPARC, CXCL12, GJA1, SMARCD2, SLC4A4, HLTF,
PMP2, CCDC85B, IDH2, PDZK1, ADGRE5, ALCAM, CDH2, MATN2, IFITM2, QPRT, PDK4, ETNPPL, COL4A1, L1CAM, FHIT, SFRP1, RCN1, PROM1, NR2F2, ID4, CPVL, IFI6, TFF1, IGFBP5, LY75,
KIF2C, TF, PRPH, PLOD2, CRYAB, BMP4, PLK1, MARCKSL1, GLIPR1, EHBP1, DGLUCY, KRT23, S100B, UGT2B28, MARCKS, BIRC5, MFAP5, ECHS1, PRR7, ZMAT3, ACSF2, ASCL1, FBN1, KIF5C, SEL1L3,
TNS3, MT1X, LOXL1, AGT, NR2F1, ARPC1B, GOLGA8H, SLC46A3, TGFBR2, MAGT1, STMN2, NRCAM, AK4, COL11A1, GDPD5, DLD, MFAP2, SLC39A6, KAZN, PSMB9, LGALS3BP, MCUR1, FMO2, ASRGL1, SORBS3,
TIMP4, VCL, COG7, ABAT, DENND2D, CLU, EFEMP2, PEBP1, CPS1, DCXR, PHACTR4, BST2, RELN, ERAP2, HIP1, COL1A1, SKAP2, MRC2, PSME1, PXMP2, ATP1A2, RHOBTB3, RAB11FIP1, EIF5A, ADM,
NQO1, FKBP5, TAGLN, GMDS, PLSCR4, CST3, CIRBP, OXTR, TNFRSF11B, TCN1, EEF1A2, DHTKD1, PLXNB1, TPM2, SERPINE2, RNASET2, CFI, VPS35, TTYH1, AQP1, SARAF, ZKSCAN1, GOLGA8A, FAM107A

Down-regulated or lower (244):
ABCF1, ACTA1, ADGRF5, ADGRG2, ADIPOR1, ADORA2B, AHCYL2, ALDH1A2, APOD, ARFGAP3, ARG2, ARNT2, ASNS, ASPN, ATF3, ATF4, ATP11B, ATP6V1E1, BNIP3, BRD4, BRIX1, BTG2, BTG3, CALML3, CCL20,
CCL4, CCND2, CD40, CD44, CD55, CD9, CDC42BPA, CDC42EP3, CEACAM6, CES2, CFTR, CHAC1, CHIC2, CKB, CLEC2B, CNIH4, COL2A1, COL4A5, CPA3, CPB1, CRISP3, CTNND1, CTSH, CXCL13, CYP4B1,
DCLK1, DDIT3, DEGS1, DENND1B, DESI1, DESI2, DPT, DUSP5, EGFL6, EGR1, EGR2, ELOVL4, EML1, EMP1, ESRP2, EXT1, FBXO28, FDX1, FGFR2, FGG, FLG, FOSL1, FRZB, FUT1, FXYD3,
GADD45A, GCNT3, GEM, GGA1, GNAS, GPNMB, GPR87, GSPT2, GULP1, HBEGF, HK2, HLA-DQB2, HOPX, HOXD1, HPGD, HPSE, HSPA4L, HSPB8, IDH3A, IL11, IL13RA2, IL1B, IL1R2, IL1RN, IL4R,
ILF2, IPO13, JAG1, JCHAIN, JUN, JUNB, KCMF1, KCNS3, KCTD5, KDM7A, KIF5B, KRT13, KRT16, KRT5, KRT6A, LAD1, LAMB3, LAMP3, LARP6, LCK, LIF, LRRC8B, LYPD3, MAGEA12, MAGEA3,
MAGEA6, MAOA, MAP2K1, MAPK6, MARK1, MEST, MICALL1, MMP10, MOSPD1, MOXD1, MREG, MTRR, MYC, MYO1D, NCF2, NCKAP1, NFATC3, NIT1, NPC1, NPEPL1, NPTX2, NVL, NXN, ODC1, P3H2,
PELI1, PELO, PFDN2, PID1, PIK3CA, PKP1, PLA2G4A, PLCL1, PLCXD1, PLEKHM1, PLP2, PMM2, POMZP3, POU2AF1, PPM1A, PPM1E, PPP1R15A, PPP2R3A, PRSS8, PTGER3, PXN, RAB38, RBCK1, RBPJ, RBX1,
RETREG1, RGCC, RHCG, RNASE1, RNF19B, S100A12, S100A14, S100A2, S100A8, S100A9, SCGB1A1, SEMA3C, SFN, SFTPA2, SFTPB, SFTPD, SH2B3, SH3BP4, SHB, SHROOM2, SLC12A7, SLC38A1, SLC7A8, SLCO4A1, SOCS2,
SPINK1, SPINK5, SPON2, SPRR1B, SRCAP, SRD5A1, SRP14, SSX1, ST18, STAM, STAP1, STK26, SVIL, TACC2, TAF9, TBX3, TENT4A, TESK1, TFAP2A, TFB2M, TFPI2, TFRC, TMPRSS11E, TMPRSS2, TNNC2,
TOMM40, TPSAB1, TPSB2, TRIB3, TUBB2A, TYMP, UAP1, UFD1, UPP1, VEGFA, WDR26, WDR45, XCL1, YBX3, ZDHHC11, ZFP36, ZFP36L1, ZNF232, ZNF804A

Gene set: Cpd-B
